Gene set: Papaverine
Species: Homo sapiens
Database: Enrichr library LINCS L1000 Chem Pert Consensus Sigs
Set type: genes differentially expressed after treatment with a drug or compound
Resource: https://maayanlab.cloud/sigcom-lincs/#/Download

Up-regulated or higher (246):
MPDZ, PLAGL1, C2CD5, PCGF2, PCOLCE, TTC17, SCRN1, MET, COCH, PRKAR1A, AREG, MPPED2, POSTN, LPP, KRT14, CHN1, DERA, TBX3, AGTR1, CLDN7, TUBB2B, TOP2A, CXCL12, PLEKHM1, MXRA5,
JCHAIN, PDGFRA, SLC27A3, ANO1, RHOBTB3, GUCY1A1, FLOT1, TRIO, ATP13A3, NES, RAPGEF4, ERBB3, PRAME, SMC1A, MEST, SCUBE2, NCOA1, SLC16A6, MRPS16, NRIP1, MED24, COL6A3, COL14A1, UBE2J1, COL1A2,
DDAH1, NCOR2, MRPL12, PCCB, LUC7L3, TPBG, VEGFA, KLC1, PTP4A3, CCL4, TFAP2C, STC2, ZDHHC11, PLAT, TPCN1, ALDH1A2, CSNK1E, ADCY1, ECM1, CA12, CARD10, CRABP2, OLFML2B, TCF4, SPON2,
ACADVL, ERMP1, FZD10, POLG2, SCGB1D2, GREB1, OGN, RAMP1, ZNF83, HEY2, STK25, LUM, CLIP2, CDC25B, BACH2, IGF1, NDUFAF3, CDCP1, PPP1R14B, MOCOS, GRIA2, RRAGD, PTN, SOBP, PLEKHA5,
COL15A1, MN1, SEMA5A, IGFBP4, PENK, ATP6V1D, AUH, SPATA20, PODXL, MNT, APOLD1, FKBP11, TRAF5, DUSP4, PDZRN3, SACM1L, RTN2, KLHL41, RBM6, HLA-DPB1, COL6A1, SPG11, SRPX, SNX1, GFRA1,
GOLGA8A, PLSCR3, PHGDH, TFF3, CBX1, ADGRF5, OLFML2A, DNAJC12, IBTK, USP13, COL3A1, SCNN1A, TFPI2, FAP, WDR13, PACSIN2, DST, BPHL, MMP2, TMEM106B, ANPEP, COL5A1, SLC38A1, PYCR1, BGN,
GSTT1, NDUFS2, HNRNPH3, PHLDA1, CHD9, LAMB1, ITM2A, CD200, NRCAM, DIPK1A, MYO1D, COL6A2, PSIP1, LY6E, CHMP6, WIPF1, TNNT1, FANCL, MAN2C1, NSD2, THBS2, ARG2, SERPINI1, DCLK1, RGS5,
OLFML3, MFAP2, HLTF, HLA-DPA1, RUNX1T1, PRKD1, ISLR, ENPEP, FKBP4, EHD3, XYLT1, ATP2A2, SSH1, TMEM176B, TENT4A, MLPH, DUSP7, QPCT, NID1, KIF18B, FBN2, ADCY3, MAF, PKN1, VCAN,
VCAM1, SLC25A11, HAS2, HERC2, HIP1, ARNT2, TRIB3, FAM120A, ITGB1, HMG20B, TFF1, EEF1A2, EGFL6, WASF1, LAMB2, TAOK3, ANGPT2, CDC7, CPE, FGG, SLC7A1, SHMT2, GRB7, FMO1, SLC7A5,
PLXDC1, SORL1, MACROD1, SNAI2, PRKD3, NID2, S100PBP, WSB1, EPS8, MAP7, MAGED2, CBS, DLK1, LIMCH1, CPNE1, GPSM2, THY1, CRISPLD2, CUX1, AZGP1, TNFRSF21

Down-regulated or lower (240):
SIGLEC15, ALDH1A1, TUBA1A, CTSS, SESN1, GPX3, VDAC1, NAT1, CGRRF1, ANXA2, MAP2, GCH1, CTSC, FGFR4, ATP12A, CPA3, SLC30A1, ID3, SERPINB8, NEU1, F3, PRPF4, LEP, SLC1A3, TOB1,
DDX42, CDKN1A, PGC, ATP2B1, PLIN1, STOM, BMP4, MMP9, RNASET2, BCL2A1, E2F2, RHOB, GALNT6, GPX2, REG1A, CDC42, TCEAL1, CASP10, LEFTY1, ATF3, SPINK1, LIPG, LMAN2L, TMC5, CXADR,
SLC5A6, CD52, RSAD2, FOXF1, RARRES1, CXCL14, LY86, CCN2, BNIP3L, PTX3, SMAD5, FOSB, NPC2, DNAJB6, CYBB, LMNB1, NRIP3, EFEMP1, AKR1C1, SASH3, RAB32, TNFRSF12A, ATP5PD, CLINT1, FABP1,
LST1, IKBKE, RRS1, LTF, CPA4, CAMP, KLF6, TPGS2, SNCA, IL7R, PDCD4, REEP5, ANXA1, S100A8, MMP1, ATP6V1G1, CLCA1, ADIPOQ, UFM1, NCF2, CCRL2, CIDEC, S100A9, OLFM4, ZG16,
LYZ, CYP4B1, S100A10, NLRP2, GPA33, TUFT1, CTSG, PLEKHF2, HSPH1, CASP1, CD2, CETN2, LYPD1, GUCA2A, LCN2, RNASE1, MED17, PI3, ADAMDEC1, SSX1, SGCB, CES1, NAT2, AKR1C2, PLAC8,
UBE2B, TF, CLDN8, ADM, GLUL, FCN1, TBC1D9, MSRB1, TNFSF10, NSDHL, C7, LILRA2, SULT1B1, MAP1LC3B, RBP4, KRT20, TSPAN1, ADH1C, VTCN1, REG3A, PLA2G2A, TXNL1, CXCL8, CHIT1, FYB1,
KHDRBS3, CTSE, TLR4, MGST3, SLC44A4, KIF20A, IKZF1, SP140L, DEFA4, TMEM100, DHRS9, PFKFB3, NOX1, CITED2, DRC9, ENC1, SST, MCL1, NME5, CCL20, SLC12A2, AP1S1, OSER1, CA4, ADH1B,
CD36, RGS4, MARCO, CD48, CHI3L1, LTB, TXNDC9, GADD45B, HK3, CSTA, FAIM, CYB5A, GIMAP4, ATP6V1B2, FABP4, BAG3, SLA, SPP1, NUDT9, MS4A12, MNDA, MT1E, CLU, ITGB1BP1, STK17A,
LSM1, GPRC5A, THBS1, DEFB1, COMMD8, CD3D, GOLT1B, BAMBI, FAM171A1, PCTP, CARMIL1, TGFBR2, FHL1, AKR1B10, ERAP2, ALOX5AP, YIPF5, LILRB2, LMO4, ACLY, FCGBP, AIF1, NFATC3, KCTD12, LAPTM5,
NQO1, ARHGAP15, CHRNA3, GATA6, NR2F2, LRIF1, GCNT3, ELL2, VWA5A, IL2RG, ZFP36L2, SCARA3, SPR, RPA2, ODAM
